Gene set: CPC011 VCAP 6H-trifluoperazine dihydrochloride-10.0
Species: Homo sapiens
Database: Enrichr library LINCS L1000 Chem Pert
Set type: genes differentially expressed after treatment with a drug or compound
Resource: https://clue.io/

Up-regulated or higher (42):
ABL1, ANAPC5, ARHGAP28, ARIH1, ATP2B1, BATF, BMP10, C1orf35, CA12, CACYBP, CBFA2T2, CD163, CDK2, CEP72, CFAP45, CHRDL1, CIZ1, CLDN15, CLPX, CLTA, CORO1A, CYP51A1, DLEC1, DLGAP1, DMWD,
DNAJC9, DSG2, EP400, EPOR, FRZB, GNB5, NAXD, NOTCH1, POLR1HASP, PRKCI, ZNF839, ZNF84, ZNF93, ZNHIT1, ZNRF4, ZP2, ZRSR2

Down-regulated or lower (8):
- ELAVL4 (ELAV like RNA binding protein 4)
- WASHC3 (WASH complex subunit 3)
- DSP (desmoplakin)
- HNF4A (hepatocyte nuclear factor 4 alpha)
- CCL18 (C-C motif chemokine ligand 18)
- NUDT7 (nudix hydrolase 7)
- C14orf93 (chromosome 14 open reading frame 93)
- ELK4 (ETS transcription factor ELK4)
